Gene list: BRD-K11663430_-666_HA1E_6.0_h_10.0_um
Species: Homo sapiens
Database: Harmonizome dataset LINCS L1000 CMAP Signatures of Differentially Expressed Genes for Small Molecules
Set type: small molecule perturbation
Association: gene-small molecule associations by differential expression of gene following small molecule perturbation
Measurement: gene expression by L1000 assay

Increased expression (100):
CLCA1 VTCN1 TKTL1 TIMP3 CAMK2N1 SERPINF1 ANKRD46 SNAP29 CP RGS13 MMP9 PTK2 CXADR HLA-DRA MYBL1 CFD RGS2 PBXIP1 PHKG2 RGS5 SAT1 SCPEP1 SYBU IGFBP5 RAD51C
PRR15L GAGE3 CDC50B SLC1A1 TRIM2 VAMP1 FRY SERPINI1 CADM1 ORM1 THBS2 EPAS1 XIST GLRX 1060P11.3 S100A8 OPN3 VNN1 CYB5A MTFR1 BZW2 ALOX5 CDH11 MAP7 RAB40B
CD99 LMO3 HEBP1 PAPSS1 CITED2 ARHGAP29 RAPGEF5 IPO13 C3 KCTD12 COL15A1 EFEMP1 SPINK1 NRGN PEX11A CPD GREM1 TSPAN7 MAN1A1 MAOA CPE FABP1 ASPN LYZ HLA-DQA1
REG3A PLEKHA1 RNF128 CCL20 PCSK1 MGP POLR2K TPSAB1 PLPP1 PIK3C2B ACOT13 PRKAR2B AKR1B10 METRN MTSS1 A2M ENAH CHI3L1 CPA3 NPRL2 RHOB ARID5B PTGDS CDH1 IGFBP2

Decreased expression (75):
AK4, ATF1, AURKA, BST2, CBR3, CCND1, CDC42, CDH2, CRYAB, CTBP1, CTSZ, CXCL3, DDX3Y, DEFB1, DUT, EFS, EIF1AY, ERBB2, FABP5, FOLR1, FOSL1, GABPB1, HAS2, HERC5, HNRNPM,
HSPA8, IRAK1, JADE2, KDM5D, KLK11, KRT10, KRT14, LGALS3BP, LMNB1, LOX, LY6D, MAPK6, MARCKS, MGLL, MRPL23, MSX1, MTA1, NBN, NCOR2, NES, NKX3-1, NPEPL1, NUP62, PARP2, PDLIM1,
PHLDA1, PLAC8, PODXL, POLE2, PTX3, RCN1, RFX5, RPS11, RPS4Y1, S100A2, SLC25A46, SLC47A1, SLC7A1, SLPI, SORBS3, SPATA20, STXBP2, SUV39H1, TLCD3A, TRIM44, TRIP6, TSKU, TYRP1, XBP1, ZNF586
